# midodrine-2250

Organism: Homo sapiens
Source: Harmonizome dataset CMAP Signatures of Differentially Expressed Genes for Small Molecules
Set type: small molecule perturbation
Association: gene-small molecule associations by differential expression of gene following small molecule perturbation
Measurement: gene expression by microarray

Increased expression (100):
- EPM2A (EPM2A glucan phosphatase, laforin)
- H4C5 (H4 clustered histone 5)
- CARD9 (caspase recruitment domain family member 9)
- MINK1 (misshapen like kinase 1)
- TRMU (tRNA mitochondrial 2-thiouridylase)
- CACNB1 (calcium voltage-gated channel auxiliary subunit beta 1)
- ZFP36L1 (ZFP36 like 1 zinc finger CCCH-type)
- DTNA (dystrobrevin alpha)
- MLXIP (MLX interacting protein)
- SLC4A7 (solute carrier family 4 member 7)
- MTCP1 (mature T cell proliferation 1)
- TPSG1 (tryptase gamma 1)
- C1QB (complement C1q B chain)
- RND1 (Rho family GTPase 1)
- PKD1 (polycystin 1, transient receptor potential channel interacting)
- FHL1 (four and a half LIM domains 1)
- PHF1 (PHD finger protein 1)
- GNG13 (G protein subunit gamma 13)
- KIF25 (kinesin family member 25)
- RASAL2 (RAS protein activator like 2)
- CEACAM1 (CEA cell adhesion molecule 1)
- TRIM29 (tripartite motif containing 29)
- PDCD2 (programmed cell death 2)
- TNFSF9 (TNF superfamily member 9)
- MOBP (myelin associated oligodendrocyte basic protein)
- SHANK2 (SH3 and multiple ankyrin repeat domains 2)
- MGAT3 (beta-1,4-mannosyl-glycoprotein 4-beta-N-acetylglucosaminyltransferase)
- PARD6B (par-6 family cell polarity regulator beta)
- CPQ (carboxypeptidase Q)
- DUSP6 (dual specificity phosphatase 6)
- ZNF480 (zinc finger protein 480)
- GFAP (glial fibrillary acidic protein)
- PRM1 (protamine 1)
- MAP4 (microtubule associated protein 4)
- C8orf44 (chromosome 8 putative open reading frame 44)
- VPS13B (vacuolar protein sorting 13 homolog B)
- ONECUT2 (one cut homeobox 2)
- PCDH9 (protocadherin 9)
- HOXD1 (homeobox D1)
- OCLM
- BRINP2 (BMP/retinoic acid inducible neural specific 2)
- KCNQ3 (potassium voltage-gated channel subfamily Q member 3)
- TOR4A (torsin family 4 member A)
- GRM7 (glutamate metabotropic receptor 7)
- HBEGF (heparin binding EGF like growth factor)
- ARC (activity regulated cytoskeleton associated protein)
- H2AX (H2A.X variant histone)
- ERO1B (endoplasmic reticulum oxidoreductase 1 beta)
- TCL6 (T cell leukemia/lymphoma 6)
- RAP1GAP (RAP1 GTPase activating protein)
- PMS2P3 (PMS1 homolog 2, mismatch repair system component pseudogene 3)
- FRMD4A (FERM domain containing 4A)
- SPOCK2 (SPARC (osteonectin), cwcv and kazal like domains proteoglycan 2)
- LAMC2 (laminin subunit gamma 2)
- LGALS4 (galectin 4)
- MMP25 (matrix metallopeptidase 25)
- HFE (homeostatic iron regulator)
- CABIN1 (calcineurin binding protein 1)
- RORC (RAR related orphan receptor C)
- SEC24A (SEC24 homolog A, COPII component)
- ITGA8 (integrin subunit alpha 8)
- PRX (periaxin)
- ATG10 (autophagy related 10)
- TP63 (tumor protein p63)
- NUP188 (nucleoporin 188)
- MRTFA (myocardin related transcription factor A)
- CD6 (CD6 molecule)
- PLXNB3 (plexin B3)
- FAM30A (family with sequence similarity 30 member A)
- AIRE (autoimmune regulator)
- CEACAM3 (CEA cell adhesion molecule 3)
- RUNX1 (RUNX family transcription factor 1)
- ADGRG1 (adhesion G protein-coupled receptor G1)
- ZMAT4 (zinc finger matrin-type 4)
- LIMS2 (LIM zinc finger domain containing 2)
- SFRP4 (secreted frizzled related protein 4)
- ZNF235 (zinc finger protein 235)
- PKNOX2 (PBX/knotted 1 homeobox 2)
- NF2 (NF2, moesin-ezrin-radixin like (MERLIN) tumor suppressor)
- SERPINA5 (serpin family A member 5)
- CCNK (cyclin K)
- DLC1 (DLC1 Rho GTPase activating protein)
- ZFHX2 (zinc finger homeobox 2)
- FBXW4P1 (F-box and WD repeat domain containing 4 pseudogene 1)
- DCAF4 (DDB1 and CUL4 associated factor 4)
- TNFRSF17 (TNF receptor superfamily member 17)
- PLEKHF1 (pleckstrin homology and FYVE domain containing 1)
- FXYD5 (FXYD domain containing ion transport regulator 5)
- COMT (catechol-O-methyltransferase)
- FH (fumarate hydratase)
- RMND5A (required for meiotic nuclear division 5 homolog A)
- PXN (paxillin)
- AGAP2 (ArfGAP with GTPase domain, ankyrin repeat and PH domain 2)
- C1orf21 (chromosome 1 open reading frame 21)
- OAZ3 (ornithine decarboxylase antizyme 3)
- BLNK (B cell linker)
- GJD2 (gap junction protein delta 2)
- AHNAK (AHNAK nucleoprotein)
- NEK1 (NIMA related kinase 1)
- EVA1B (eva-1 homolog B)

Decreased expression (99):
- SLC5A5 (solute carrier family 5 member 5)
- GADD45G (growth arrest and DNA damage inducible gamma)
- LINC03124 (long independently transcribed non-coding RNA 3124)
- APOLD1 (apolipoprotein L domain containing 1)
- SEC14L2 (SEC14 like lipid binding 2)
- TCTN1 (tectonic family member 1)
- CCNJL (cyclin J like)
- VEGFC (vascular endothelial growth factor C)
- SPRY1 (sprouty RTK signaling antagonist 1)
- H3C2 (H3 clustered histone 2)
- H3C6 (H3 clustered histone 6)
- CLCN6 (Cl-/H+ antiporter 6)
- TFAP4 (transcription factor AP-4)
- RFPL1S (RFPL1 antisense RNA 1)
- UPK3B (uroplakin 3B)
- NPTX1 (neuronal pentraxin 1)
- ABI3BP (ABI family member 3 binding protein)
- PODNL1 (podocan like 1)
- ANXA2P3 (annexin A2 pseudogene 3)
- DGKE (diacylglycerol kinase epsilon)
- LRP2 (LDL receptor related protein 2)
- DDIT3 (DNA damage inducible transcript 3)
- MYOZ1 (myozenin 1)
- CDC42EP1 (CDC42 effector protein 1)
- AP1S1 (adaptor related protein complex 1 subunit sigma 1)
- NOL12 (nucleolar protein 12)
- RNF2 (ring finger protein 2)
- DNALI1 (dynein axonemal light intermediate chain 1)
- IGSF1 (immunoglobulin superfamily member 1)
- SEC14L5 (SEC14 like lipid binding 5)
- ZIM2 (zinc finger imprinted 2)
- ZBTB44 (zinc finger and BTB domain containing 44)
- WFDC2 (WAP four-disulfide core domain 2)
- WDR76 (WD repeat domain 76)
- USP5 (ubiquitin specific peptidase 5)
- DOK5 (docking protein 5)
- GSTA4 (glutathione S-transferase alpha 4)
- POM121L2 (POM121 transmembrane nucleoporin like 2)
- PITX2 (paired like homeodomain 2)
- NT5E (5'-nucleotidase ecto)
- R3HCC1L (R3H domain and coiled-coil containing 1 like)
- MAGOH2P (mago homolog 2, pseudogene)
- H4C1 (H4 clustered histone 1)
- C1orf54 (chromosome 1 open reading frame 54)
- RAB3A (RAB3A, member RAS oncogene family)
- CLDN1 (claudin 1)
- SH3BGR (SH3 domain binding glutamate rich protein)
- IFT70A (intraflagellar transport 70A)
- FBXL7 (F-box and leucine rich repeat protein 7)
- C22orf46P (chromosome 22 open reading frame 46, pseudogene)
- TNFSF18 (TNF superfamily member 18)
- BCL9 (BCL9 transcription coactivator)
- PP14571
- AMPD1 (adenosine monophosphate deaminase 1)
- XDH (xanthine dehydrogenase)
- CLSPN (claspin)
- B3GNT4 (UDP-GlcNAc:betaGal beta-1,3-N-acetylglucosaminyltransferase 4)
- BCAS1 (brain enriched myelin associated protein 1)
- GNA14 (G protein subunit alpha 14)
- OSGIN1 (oxidative stress induced growth inhibitor 1)
- DEF6 (DEF6 guanine nucleotide exchange factor)
- GATA4 (GATA binding protein 4)
- OR2B6 (olfactory receptor family 2 subfamily B member 6)
- SLC66A1 (solute carrier family 66 member 1)
- PCDHA6 (protocadherin alpha 6)
- STAB2 (stabilin 2)
- HPX (hemopexin)
- CCDC25 (coiled-coil domain containing 25)
- SIPA1 (signal-induced proliferation-associated 1)
- PLA2G10 (phospholipase A2 group X)
- FFAR2 (free fatty acid receptor 2)
- IL12RB1 (interleukin 12 receptor subunit beta 1)
- YIF1B (Yip1 interacting factor homolog B, membrane trafficking protein)
- PARG (poly(ADP-ribose) glycohydrolase)
- SCN1B (sodium voltage-gated channel beta subunit 1)
- OR12D2 (olfactory receptor family 12 subfamily D member 2)
- NALF1 (NALCN channel auxiliary factor 1)
- CEL (carboxyl ester lipase)
- ALG12 (ALG12 alpha-1,6-mannosyltransferase)
- PAIP2B (poly(A) binding protein interacting protein 2B)
- OVOL1 (ovo like transcriptional repressor 1)
- CPNE7 (copine 7)
- KLHL36 (kelch like family member 36)
- CD83 (CD83 molecule)
- AHNAK2 (AHNAK nucleoprotein 2)
- GABBR1 (gamma-aminobutyric acid type B receptor subunit 1)
- SIRT2 (sirtuin 2)
- DHX57 (DExH-box helicase 57)
- FLCN (folliculin)
- STARD3 (StAR related lipid transfer domain containing 3)
- EFNA3 (ephrin A3)
- RAB40C (RAB40C, member RAS oncogene family)
- NPIPB3 (nuclear pore complex interacting protein family member B3)
- TET3 (tet methylcytosine dioxygenase 3)
- TSPAN2 (tetraspanin 2)
- CCDC134 (coiled-coil domain containing 134)
- WDR33 (WD repeat domain 33)
- CBX8 (chromobox 8)
- CD34 (CD34 molecule)
